PLC Pericyte Lineage Cell Markers PMID30078729
Homo sapiens, Enrichr library HDSigDB Human 2021

Study: PMID:30078729
Set type: gene signatures collected for Huntington's disease research
Resource: https://www.hdinhd.org/

Genes (11):
ABCC9 COXFA4L2 FOXF2 HEYL IGFBP7 ITGA1 KCNJ8 MYLK PALD1 RGS4 RGS5
